Organism: Homo sapiens
Source: Enrichr library LINCS L1000 Chem Pert
Set type: genes differentially expressed after treatment with a drug or compound
Resource: https://clue.io/

Up-regulated or higher (10):
- AKR1C3 (aldo-keto reductase family 1 member C3)
- BEX1 (brain expressed X-linked 1)
- CCL5 (C-C motif chemokine ligand 5)
- HMOX1 (heme oxygenase 1)
- KRT19 (keratin 19)
- MT1M (metallothionein 1M)
- NEDD9 (neural precursor cell expressed, developmentally down-regulated 9)
- RHOV (ras homolog family member V)
- TARP (TCR gamma alternate reading frame protein)
- TGFBR3 (transforming growth factor beta receptor 3)

Down-regulated or lower (17):
AQP9 CCL18 CHI3L1 CXCL8 DKK1 FOSL1 HP KCTD12 PHLDA1 PLK1 RGS2 S100A9 SERPINA1 SESN1 SOX9 THY1 VCAN

Gene list: LJP009 A549 24H-KIN001-055-10
